# NFE2L2 KO MOUSE GSE18344 CREEDSID GENE 1261 DOWN

Organism: Mus musculus (genes given as human orthologs)
Source: ChEA3 benchmark signatures
Content: genes that go down after a single transcription factor is knocked out, knocked down or overexpressed (GEO study)

Genes (215):
H4C2, AHSP, ABHD3, HMOX1, PLA2G2D, LPL, LYPD6B, CHCHD4, ERCC6, ACSM1, CPNE5, BTK, TMEM45B, CCDC122, BLNK, NINL, GGACT, IRF7, CXCL5, FCRLA, CD33, IL36G, COQ8A, MX2, SERINC4,
PON1, CD19, ACKR4, GSTM2, HVCN1, PSCA, SYCP3, SLC11A1, VSTM2A, TMEM231, SLC1A2, ISG15, GSTA1, KIF11, MMP3, ITGB6, CEP70, FCRL1, IFI44L, UGT1A10, PRDX6, BEX1, LIPF, GCLM, IFI44,
APLNR, BANK1, LRRC23, SLC40A1, CTSK, PXDC1, CR2, ETFRF1, MCEMP1, PDK4, RRAGD, ACOT2, TCHH, IFIT2, LIPA, XAF1, HPCAL4, SLC15A2, CLEC10A, PIR, NEGR1, GPX2, FABP1, ACOX2, DCDC2,
CNR2, GPR160, ALDH2, CBR3, CD53, SIK1, DNAJB14, SCP2, IGLC2, ITGA2, ELF5, PTTG1IP, TNFRSF11A, GDF15, XRN1, GPR18, PLA2G4B, CD79B, TTC16, GAS2L3, CCR6, SPINK5, MX1, SLC18A2, TSPAN32,
MGST2, CD72, KRT79, OLFML2A, CXCL11, GNGT2, TAX1BP1, STK25, RAB42, LY6D, MARCO, TXNRD1, MZB1, PTPRC, ALDH3A1, GJB6, THOC1, RNF128, SPIB, ALAS2, GGT1, FNIP1, SNX6, AGO2, FPR1,
CREG1, ACOT1, PARVG, HPGD, AGRP, EAF2, OASL, ELP1, BMP8A, ELL3, FBXO32, AP2A1, VEPH1, TNFRSF13C, RSAD2, SP4, GPBP1L1, MS4A1, BMP2K, DNAAF11, POU2AF1, SGO2, AOX1, WDR83OS, NPL,
MCOLN3, KMO, CAPS2, FABP7, LY9, USP18, IFIT3, FCMR, PTGR1, ADAP1, HMGCS2, TRMT61B, DLEU2, GSTA3, PTTG1, BNIPL, GCLC, CXCR5, GSTM1, CCDC17, CD79A, STMND1, BBOF1, SRXN1, NQO1,
CXCL13, PML, DDX60, PDCD1, LRAT, PGD, SERPINA10, CLEC4D, THNSL2, GSTA2, TNFRSF14, YWHAZ, ITIH2, SPTSSB, NPHS2, CD300LB, ADA, CCL20, MORC3, RPS4XP3, EML5, GPR174, CD37, CDHR3, CD84,
SLC7A10, SLC25A12, NPR1, COX4I2, IGFBP2, DHDH, MYO1H, CD22, NFE2L2, PKIG, IL18, DHX58, SLC7A11, MAPK1IP1L, CMPK2
